Organism: Mus musculus
Source: Enrichr library TF-LOF Expression from GEO
Set type: genes differentially expressed after knockdown, knockout, mutation or overexpression of the named gene
Resource: http://www.ncbi.nlm.nih.gov/geo/

Up-regulated or higher (120):
- Tmem245 (transmembrane protein 245)
- BC052688 (cDNA sequence BC052688)
- Galnt17 (polypeptide N-acetylgalactosaminyltransferase 17)
- Fgf6 (fibroblast growth factor 6)
- Blzf1 (basic leucine zipper nuclear factor 1)
- Bmp10 (bone morphogenetic protein 10)
- Rom1 (rod outer segment membrane protein 1)
- Sim2 (single-minded family bHLH transcription factor 2)
- Misfadt (mitochondrial sheath formation associated divergent transcript)
- Arl10 (ADP-ribosylation factor-like 10)
- Ero1b (endoplasmic reticulum oxidoreductase 1 beta)
- Orc2 (origin recognition complex, subunit 2)
- Cyp24a1 (cytochrome P450, family 24, subfamily a, polypeptide 1)
- 162128_I_AT
- Ppp6c (protein phosphatase 6, catalytic subunit)
- Stxbp2 (syntaxin binding protein 2)
- H2-T24 (histocompatibility 2, T region locus 24)
- Scaf11 (SR-related CTD-associated factor 11)
- 1810030O07Rik (RIKEN cDNA 1810030O07 gene)
- Pdyn (prodynorphin)
- Calr (calreticulin)
- Or4e1 (olfactory receptor family 4 subfamily E member 1)
- Prop1 (paired like homeodomain factor 1)
- Mtf1 (metal response element binding transcription factor 1)
- Artn (artemin)
- Pole4 (polymerase (DNA-directed), epsilon 4 (p12 subunit))
- 99354_S_AT
- Stbd1 (starch binding domain 1)
- Clcn7 (chloride channel, voltage-sensitive 7)
- Mlst8 (MTOR associated protein, LST8 homolog (S. cerevisiae))
- Mogs (mannosyl-oligosaccharide glucosidase)
- Slc4a1 (solute carrier family 4 (anion exchanger), member 1)
- Coprs (coordinator of PRMT5, differentiation stimulator)
- Cd68 (CD68 antigen)
- Yap1 (yes-associated protein 1)
- Cfd (complement factor D)
- Bet1 (Bet1 golgi vesicular membrane trafficking protein)
- Cct5 (chaperonin containing TCP1 subunit 5)
- Tcp1 (t-complex protein 1)
- Cox18 (cytochrome c oxidase assembly protein 18)
- Vwf (Von Willebrand factor)
- Pemt (phosphatidylethanolamine N-methyltransferase)
- Srsf1 (serine and arginine-rich splicing factor 1)
- AA517864 (expressed sequence AA517864)
- Fgr (FGR proto-oncogene, Src family tyrosine kinase)
- AI451701
- L35599
- Lgr5 (leucine rich repeat containing G protein coupled receptor 5)
- Slc25a5 (solute carrier family 25 (mitochondrial carrier, adenine nucleotide translocator), member 5)
- Chad (chondroadherin)
- Plaur (plasminogen activator, urokinase receptor)
- Pkp3 (plakophilin 3)
- Ciao2b (cytosolic iron-sulfur assembly component 2B)
- Msh2 (mutS homolog 2)
- Emc2 (ER membrane protein complex subunit 2)
- Slc35g3 (solute carrier family 35, member G3)
- Irf3 (interferon regulatory factor 3)
- Spib (Spi-B transcription factor (Spi-1/PU.1 related))
- Ryk (receptor-like tyrosine kinase)
- Zfp444 (zinc finger protein 444)
- Phox2b (paired-like homeobox 2b)
- 97667_AT
- Huwe1 (HECT, UBA and WWE domain containing 1)
- Psmg2 (proteasome (prosome, macropain) assembly chaperone 2)
- Rap2a (RAS related protein 2a)
- Plbd1 (phospholipase B domain containing 1)
- St8sia3 (ST8 alpha-N-acetyl-neuraminide alpha-2,8-sialyltransferase 3)
- Mif (macrophage migration inhibitory factor (glycosylation-inhibiting factor))
- Myo1f (myosin IF)
- Crb3 (crumbs family member 3)
- Vmn2r26 (vomeronasal 2, receptor 26)
- Proc (protein C)
- Lrrn1 (leucine rich repeat protein 1, neuronal)
- Ca8 (carbonic anhydrase 8)
- Vpreb3 (V-set pre-B cell surrogate light chain 3)
- Cmas (cytidine monophospho-N-acetylneuraminic acid synthetase)
- Sebox (SEBOX homeobox)
- Etaa1 (Ewing tumor-associated antigen 1)
- Pkp2 (plakophilin 2)
- Map4k4 (mitogen-activated protein kinase kinase kinase kinase 4)
- Cd244a (CD244 molecule A)
- Anpep (alanyl aminopeptidase, membrane)
- Klf12 (Kruppel-like transcription factor 12)
- Atp7b (ATPase, copper transporting, beta polypeptide)
- Sart1 (squamous cell carcinoma antigen recognized by T cells 1)
- AI530483
- Hspb2 (heat shock protein family B (small) member 2)
- Hsd3b2 (hydroxy-delta-5-steroid dehydrogenase, 3 beta- and steroid delta-isomerase 2)
- Agap3 (ArfGAP with GTPase domain, ankyrin repeat and PH domain 3)
- Fez1 (fasciculation and elongation protein zeta 1)
- Akap8 (A kinase anchor protein 8)
- Mrps7 (mitchondrial ribosomal protein S7)
- Coxfa4 (cytochrome c oxidase associated subunit FA4)
- Xrn2 (5'-3' exoribonuclease 2)
- Lrp2 (low density lipoprotein receptor-related protein 2)
- Sumo1 (small ubiquitin-like modifier 1)
- Ppp3cc (protein phosphatase 3, catalytic subunit, gamma isoform)
- Plagl1 (pleiomorphic adenoma gene-like 1)
- Mcm10 (minichromosome maintenance 10 replication initiation factor)
- Ndufb2 (NADH:ubiquinone oxidoreductase subunit B2)
- Hspd1 (heat shock protein 1 (chaperonin))
- Itgb1bp1 (integrin beta 1 binding protein 1)
- Mid1ip1 (Mid1 interacting protein 1 (gastrulation specific G12-like (zebrafish)))
- Apba2 (amyloid beta precursor protein binding family A member 2)
- Tuft1 (tuftelin 1)
- Or2h2c (olfactory receptor family 2 subfamily H member 2C)
- Oas1g (2'-5' oligoadenylate synthetase 1G)
- Gosr2 (golgi SNAP receptor complex member 2)
- Cd48 (CD48 antigen)
- Hagh (hydroxyacyl glutathione hydrolase)
- Ktn1 (kinectin 1)
- Psmb4 (proteasome (prosome, macropain) subunit, beta type 4)
- Spint1 (serine protease inhibitor, Kunitz type 1)
- Fastk (Fas-activated serine/threonine kinase)
- Defb2 (defensin beta 2)
- Stx1a (syntaxin 1A (brain))
- Polr1a (polymerase (RNA) I polypeptide A)
- Mrpl49 (mitochondrial ribosomal protein L49)
- Sh3bgr (SH3-binding domain glutamic acid-rich protein)
- Mfng (MFNG O-fucosylpeptide 3-beta-N-acetylglucosaminyltransferase)

Down-regulated or lower (96):
2410018L13Rik, AA516843, AA675344, Aadac, Actb, Adad1, Adam3, Adcy8, Adk, Adrb3, AI447945, Ate1, AU021092, Bmp4, Btbd17, C77815, C79015, Ccnl2, Cela2a, Celf1, Cers1, Cetn2, Cish, Clec3b, Cma1,
Cox7a1, Csn1s1, Cyp3a16, Cyp4a10, Dapk3, Dmwd, Dnajb3, Esf1, Fap, Flot1, Fos, Gata2, Gm3716, Gnptg, Golph3l, Hal, Hnrnpu, Inhca, Isl1, Kcnk7, Kif1b, Krt77, Lama4, Lamc1, Lratd1,
Map4k1, Mapk10, Mbtps1, Mesd, Mkrn1, Msi1, Mybl2, Myo6, Naa60, Nucb2, Oat, Ocm, Or4e5, Otud5, Pdpk1, Pld4, Popdc3, Pou6f1, Prkd2, Ptbp2, Relb, Rnf123, S100a16, Saysd1, Sbno1,
Sdc2, Selplg, Serpina3g, Sirpa, Slc27a2, Smim30, Sox6, Sprr2h, Sult1c1, Tm7sf2, Tm9sf3, Tspan8, Tulp3, Unc45a, Vps45, Zbtb22, Zbtb48, Zc3h15, Zfp42, Zfp622, Zfp932

Gene list: irf1 17409403 nih3t3 gof mouse gpl81 gds2752
Study: GDS2752
